CPC014 HT29 6H-s1118-10.0
Homo sapiens, Enrichr library LINCS L1000 Chem Pert

Set type: genes differentially expressed after treatment with a drug or compound
Resource: https://clue.io/

Up-regulated or higher (22):
ADA, ADCY2, ADH5, ASRGL1, BEX4, CBLL1, CDX1, CNOT8, CNPPD1, DOCK6, EPS8, GRID2, ITGB6, KIRREL1, LOC100287387, MYO1F, NOTCH2, NPBWR2, PROS1, TG, TM4SF1, TRIM13

Down-regulated or lower (15):
ASGR1 B4GALT3 CBFA2T2 DCAF6 DSG2 ESR1 HLF HLTF ITCH MAPKAPK2 MTCL1 NAXD NUS1P3 RECK TUBB6
